GSE95771 0 V 1 RUXOLITINIB MOUSE
Mus musculus, Enrichr library RummaGEO DrugPerturbations 2025

Study: GSE95771
Set type: genes differentially expressed after treatment with a drug or compound
Resource: https://rummageo.com/

Up-regulated or higher (50):
- Abcd2 (ATP-binding cassette, sub-family D member 2)
- Alas1 (aminolevulinic acid synthase 1)
- Anxa3 (annexin A3)
- Atf3 (activating transcription factor 3)
- Atp8b4 (ATPase, class I, type 8B, member 4)
- Btg2 (BTG anti-proliferation factor 2)
- Ccr1 (C-C motif chemokine receptor 1)
- Ccr2 (C-C motif chemokine receptor 2)
- Ccrl2 (C-C motif chemokine receptor-like 2)
- Cldn15 (claudin 15)
- Clec12a (C-type lectin domain family 12, member a)
- Col18a1 (collagen, type XVIII, alpha 1)
- Ctsg (cathepsin G)
- Dhx40 (DEAH-box helicase 40)
- Dmkn (dermokine)
- Dstn (destrin)
- Egr2 (early growth response 2)
- Elane (elastase, neutrophil expressed)
- Fcer1a (Fc receptor, IgE, high affinity I, alpha polypeptide)
- Fos (Fos proto-oncogene, AP-1 transcription factor subunit)
- Gla (galactosidase, alpha)
- H2ac25 (H2A clustered histone 25)
- Hdac1 (histone deacetylase 1)
- Hdc (histidine decarboxylase)
- Hp (haptoglobin)
- Hspa5 (heat shock protein family A (Hsp70) member 5)
- Hvcn1 (hydrogen voltage-gated channel 1)
- Ier3 (immediate early response 3)
- Igsf6 (immunoglobulin superfamily, member 6)
- Iqcn (IQ motif containing N)
- Klf6 (Kruppel-like transcription factor 6)
- Mchr1 (melanin-concentrating hormone receptor 1)
- Mpo (myeloperoxidase)
- Nr4a1 (nuclear receptor subfamily 4, group A, member 1)
- Osm (oncostatin M)
- Papss2 (3'-phosphoadenosine 5'-phosphosulfate synthase 2)
- Ppp1r15a (protein phosphatase 1, regulatory subunit 15A)
- Prom1 (prominin 1)
- Prss57 (serine protease 57)
- Cap1 (cyclase associated actin cytoskeleton regulatory protein 1)
- Ptgr1 (prostaglandin reductase 1)
- Ptgs2 (prostaglandin-endoperoxide synthase 2)
- Rab44 (RAB44, member RAS oncogene family)
- Rgs1 (regulator of G-protein signaling 1)
- Zfp36 (zinc finger protein 36)
- Selp (selectin, platelet)
- Tjp1 (tight junction protein 1)
- Tmem156 (transmembrane protein 156)
- Tnf (tumor necrosis factor)
- Trem1 (triggering receptor expressed on myeloid cells 1)

Down-regulated or lower (34):
Pdzk1, Fxyd1, Rhobtb3, Tns2, Gdf1, Pcdhac2, Yes1, Krt72, Mn1, Tnmd, Irf7, Slc18a1, Crebzf, Stk33, Rtp4, Obsl1, Fmnl2, Mx1, Lancl3, Gpr143, Ngfr, Cdx4, Kcna1, Zfp827, Efcc1,
Il7r, Pygm, Sdc4, Slc16a12, Nalf2, Tinagl1, Ybx2, Pcsk1, Ror1
